CPC004 HA1E 6H-apigenin triacetate-10.0
Homo sapiens, Enrichr library LINCS L1000 Chem Pert

Set type: genes differentially expressed after treatment with a drug or compound
Resource: https://clue.io/

Up-regulated or higher (28):
- ADAM28 (ADAM metallopeptidase domain 28)
- GP2 (glycoprotein 2)
- XK (X-linked Kx blood group antigen, Kell and VPS13A binding protein)
- TRAPPC3 (trafficking protein particle complex subunit 3)
- FOXD2 (forkhead box D2)
- INPP5B (inositol polyphosphate-5-phosphatase B)
- ZNF79 (zinc finger protein 79)
- PPFIBP2 (PPFIB scaffold protein 2)
- P2RY2 (purinergic receptor P2Y2)
- ZNHIT6 (zinc finger HIT-type containing 6)
- DCAF15 (DDB1 and CUL4 associated factor 15)
- HUNK (hormonally up-regulated Neu-associated kinase)
- LEPR (leptin receptor)
- NRSN2 (neurensin 2)
- DLGAP2 (DLG associated protein 2)
- AKAP13 (A-kinase anchoring protein 13)
- ZNHIT2 (zinc finger HIT-type containing 2)
- HUS1 (HUS1 checkpoint clamp component)
- KDM3A (lysine demethylase 3A)
- CAPN1 (calpain 1)
- ODAD2 (outer dynein arm docking complex subunit 2)
- PRR14 (proline rich 14)
- KLHL20 (kelch like family member 20)
- HTR3A (5-hydroxytryptamine receptor 3A)
- PPIA (peptidylprolyl isomerase A)
- NPY4R (neuropeptide Y receptor Y4)
- NEU2 (neuraminidase 2)
- DCAF11 (DDB1 and CUL4 associated factor 11)

Down-regulated or lower (57):
- ABHD2 (abhydrolase domain containing 2, acylglycerol lipase)
- ADH5 (alcohol dehydrogenase 5 (class III), chi polypeptide)
- AKR1B1 (aldo-keto reductase family 1 member B)
- ALDH3B1 (aldehyde dehydrogenase 3 family member B1)
- AMDHD2 (amidohydrolase domain containing 2)
- AP3D1 (adaptor related protein complex 3 subunit delta 1)
- AQP1 (aquaporin 1 (Colton blood group))
- ARFIP1 (ARF interacting protein 1)
- ARIH1 (ariadne RBR E3 ubiquitin protein ligase 1)
- ASIC2 (acid sensing ion channel subunit 2)
- ATG3 (autophagy related 3)
- ATP2B2 (ATPase plasma membrane Ca2+ transporting 2)
- BCR (BCR activator of RhoGEF and GTPase)
- BMP10 (bone morphogenetic protein 10)
- C1orf35 (chromosome 1 open reading frame 35)
- CA12 (carbonic anhydrase 12)
- CACNA1I (calcium voltage-gated channel subunit alpha1 I)
- CACNB1 (calcium voltage-gated channel auxiliary subunit beta 1)
- CALM1 (calmodulin 1)
- CAPRIN1 (cell cycle associated protein 1)
- CARMIL1 (capping protein regulator and myosin 1 linker 1)
- CCL5 (C-C motif chemokine ligand 5)
- CCR9 (C-C motif chemokine receptor 9)
- CDC40 (cell division cycle 40)
- CEP85 (centrosomal protein 85)
- CHPF2 (chondroitin polymerizing factor 2)
- CHRNB3 (cholinergic receptor nicotinic beta 3 subunit)
- CIZ1 (CDKN1A interacting zinc finger protein 1)
- CLDN7 (claudin 7)
- CLTA (clathrin light chain A)
- CMPK1 (cytidine/uridine monophosphate kinase 1)
- CNPY2 (canopy FGF signaling regulator 2)
- CPNE3 (copine 3)
- CYP51A1 (cytochrome P450 family 51 subfamily A member 1)
- DOCK5 (dedicator of cytokinesis 5)
- EHMT1 (euchromatic histone lysine methyltransferase 1)
- EPOR (erythropoietin receptor)
- EPPK1 (epiplakin 1)
- EZH2 (enhancer of zeste 2 polycomb repressive complex 2 subunit)
- GNA15 (G protein subunit alpha 15)
- HLF (HLF transcription factor, PAR bZIP family member)
- HTT (huntingtin)
- KXD1 (KxDL motif containing 1)
- NOTCH1 (notch receptor 1)
- NPEPL1 (aminopeptidase like 1)
- PKLR (pyruvate kinase L/R)
- PLXNA1 (plexin A1)
- PRB1 (proline rich protein BstNI subfamily 1)
- PTPN1 (protein tyrosine phosphatase non-receptor type 1)
- REEP4 (receptor accessory protein 4)
- RFC2 (replication factor C subunit 2)
- RPL18 (ribosomal protein L18)
- SH3BP5 (SH3 domain binding protein 5)
- SLC14A2 (solute carrier family 14 member 2)
- SOX11 (SRY-box transcription factor 11)
- XBP1 (X-box binding protein 1)
- ZNF821 (zinc finger protein 821)
